Organism: Homo sapiens
Source: Harmonizome dataset Tahoe Therapeutics Tahoe 100M Perturbation Atlas
Set type: drug perturbation
Association: gene-drug perturbation associations by differential expression of gene following drug perturbation
Measurement: gene expression by RNA-seq

Increased expression (100):
- PABPC1 (poly(A) binding protein cytoplasmic 1)
- MYH9 (myosin heavy chain 9)
- ERRFI1 (ERBB receptor feedback inhibitor 1)
- COL18A1 (collagen type XVIII alpha 1 chain)
- PLEC (plectin)
- SERPINE1 (serpin family E member 1)
- SFTPA2 (surfactant protein A2)
- DDIT4 (DNA damage inducible transcript 4)
- SEPTIN9 (septin 9)
- EGR1 (early growth response 1)
- ADM (adrenomedullin)
- RPLP0 (ribosomal protein lateral stalk subunit P0)
- EEF2 (eukaryotic translation elongation factor 2)
- EEPD1 (endonuclease/exonuclease/phosphatase family domain containing 1)
- SF3B1 (splicing factor 3b subunit 1)
- NUP58 (nucleoporin 58)
- NOLC1 (nucleolar and coiled-body phosphoprotein 1)
- ERGIC1 (endoplasmic reticulum-golgi intermediate compartment 1)
- VEGFA (vascular endothelial growth factor A)
- SPAG9 (sperm associated antigen 9)
- ZCCHC7 (zinc finger CCHC-type containing 7)
- FOSL1 (FOS like 1, AP-1 transcription factor subunit)
- HUWE1 (HECT, UBA and WWE domain containing E3 ubiquitin protein ligase 1)
- ADAM17 (ADAM metallopeptidase domain 17)
- TNIP1 (TNFAIP3 interacting protein 1)
- HNRNPL (heterogeneous nuclear ribonucleoprotein L)
- FBL (fibrillarin rRNA 2'-O-methyltransferase)
- HPCAL1 (hippocalcin like 1)
- RRP12 (ribosomal RNA processing 12 homolog)
- CSNK1A1 (casein kinase 1 alpha 1)
- PRRC2A (proline rich coiled-coil 2A)
- ZFP36 (ZFP36 zinc finger CCCH-type)
- CARS1 (cysteinyl-tRNA synthetase 1)
- ICAM1 (intercellular adhesion molecule 1)
- BIRC6 (baculoviral IAP repeat containing 6)
- ARRDC3 (arrestin domain containing 3)
- HNRNPA1 (heterogeneous nuclear ribonucleoprotein A1)
- NCOR2 (nuclear receptor corepressor 2)
- MLF1 (myeloid leukemia factor 1)
- PTTG1IP (PTTG1 interacting protein)
- TRIO (trio Rho guanine nucleotide exchange factor)
- SNX14 (sorting nexin 14)
- COPA (coat protein complex I subunit alpha)
- STC2 (stanniocalcin 2)
- SBNO1 (strawberry notch homolog 1)
- SREBF2 (sterol regulatory element binding transcription factor 2)
- KLF6 (KLF transcription factor 6)
- P4HA1 (prolyl 4-hydroxylase subunit alpha 1)
- EPHA2 (EPH receptor A2)
- ANLN (anillin, actin binding protein)
- SUCO (SUN domain containing ossification factor)
- CRABP2 (cellular retinoic acid binding protein 2)
- H1-0 (H1.0 linker histone)
- DCAF13 (DDB1 and CUL4 associated factor 13)
- SMG1 (SMG1 nonsense mediated mRNA decay associated PI3K related kinase)
- AHDC1 (AT-hook DNA binding motif containing 1)
- BHLHE40 (basic helix-loop-helix family member e40)
- PAF1 (PAF1 component of Paf1/RNA polymerase II complex)
- LOC112694756 (uncharaterized LOC112694756)
- UAP1 (UDP-N-acetylglucosamine pyrophosphorylase 1)
- NUMA1 (nuclear mitotic apparatus protein 1)
- SRP54 (signal recognition particle 54)
- LENG8 (leukocyte receptor cluster member 8)
- RBPJ (recombination signal binding protein for immunoglobulin kappa J region)
- NONO (non-POU domain containing octamer binding)
- ESYT2 (extended synaptotagmin 2)
- WDR45B (WD repeat domain 45B)
- EEF1A1 (eukaryotic translation elongation factor 1 alpha 1)
- RPL3 (ribosomal protein L3)
- KCMF1 (potassium channel modulatory factor 1)
- GADD45B (growth arrest and DNA damage inducible beta)
- TFRC (transferrin receptor)
- USP36 (ubiquitin specific peptidase 36)
- SKIC3 (SKI3 subunit of superkiller complex)
- EIF3E (eukaryotic translation initiation factor 3 subunit E)
- PAK4 (p21 (RAC1) activated kinase 4)
- GOLGA4 (golgin A4)
- UBE2O (ubiquitin conjugating enzyme E2 O)
- TRA2A (transformer 2 alpha homolog)
- SEC24A (SEC24 homolog A, COPII component)
- SEC31A (SEC31 homolog A, COPII component)
- CRY1 (cryptochrome circadian regulator 1)
- CUL4B (cullin 4B)
- ITPR3 (inositol 1,4,5-trisphosphate receptor type 3)
- PJA2 (praja ring finger ubiquitin ligase 2)
- BTAF1 (B-TFIID TATA-box binding protein associated factor 1)
- PPDPF (pancreatic progenitor cell differentiation and proliferation factor)
- SUN1 (Sad1 and UNC84 domain containing 1)
- FMNL2 (formin like 2)
- TBC1D23 (TBC1 domain family member 23)
- NDRG1 (N-myc downstream regulated 1)
- WDR43 (WD repeat domain 43)
- PSMC4 (proteasome 26S subunit, ATPase 4)
- RLF (RLF zinc finger)
- SPINT2 (serine peptidase inhibitor, Kunitz type 2)
- BAZ2A (bromodomain adjacent to zinc finger domain 2A)
- ARID1A (AT-rich interaction domain 1A)
- PTPRJ (protein tyrosine phosphatase receptor type J)
- TLE3 (TLE family member 3, transcriptional corepressor)
- TMEM39A (transmembrane protein 39A)

Decreased expression (100):
- VIM (vimentin)
- RPS16 (ribosomal protein S16)
- AHNAK (AHNAK nucleoprotein)
- AKAP12 (A-kinase anchoring protein 12)
- UBC (ubiquitin C)
- HSP90AB1 (heat shock protein 90 alpha family class B member 1)
- TMSB10 (thymosin beta 10)
- ENO1 (enolase 1)
- RPS27A (ribosomal protein S27a)
- ACTN4 (actinin alpha 4)
- ASPH (aspartate beta-hydroxylase)
- RPLP2 (ribosomal protein lateral stalk subunit P2)
- WWTR1 (WW domain containing transcription regulator 1)
- ITGA2 (integrin subunit alpha 2)
- TBC1D8 (TBC1 domain family member 8)
- TM4SF1 (transmembrane 4 L six family member 1)
- VCL (vinculin)
- GAPDH (glyceraldehyde-3-phosphate dehydrogenase)
- RPLP1 (ribosomal protein lateral stalk subunit P1)
- CD44 (CD44 molecule (IN blood group))
- NPM1 (nucleophosmin 1)
- PITPNC1 (phosphatidylinositol transfer protein cytoplasmic 1)
- SLC35F3 (solute carrier family 35 member F3)
- HSP90AA1 (heat shock protein 90 alpha family class A member 1)
- RTN4 (reticulon 4)
- HSPA5 (heat shock protein family A (Hsp70) member 5)
- CARD18 (caspase recruitment domain family member 18)
- IMMP2L (inner mitochondrial membrane peptidase subunit 2)
- FNDC3B (fibronectin type III domain containing 3B)
- PCBP2 (poly(rC) binding protein 2)
- BIRC3 (baculoviral IAP repeat containing 3)
- HNRNPA2B1 (heterogeneous nuclear ribonucleoprotein A2/B1)
- EIF4G2 (eukaryotic translation initiation factor 4 gamma 2)
- PTK2 (protein tyrosine kinase 2)
- KCNQ5 (potassium voltage-gated channel subfamily Q member 5)
- THSD4 (thrombospondin type 1 domain containing 4)
- EIF4G3 (eukaryotic translation initiation factor 4 gamma 3)
- RPS24 (ribosomal protein S24)
- ARHGAP29 (Rho GTPase activating protein 29)
- DST (dystonin)
- CTNNA1 (catenin alpha 1)
- RPS3 (ribosomal protein S3)
- RPL37A (ribosomal protein L37a)
- ARL6IP1 (ARL6 interacting reticulophagy regulator 1)
- SCD (stearoyl-CoA desaturase)
- SMYD3 (SET and MYND domain containing 3)
- PKM (pyruvate kinase M1/2)
- RPL23 (ribosomal protein L23)
- RPS12 (ribosomal protein S12)
- NFE2L2 (NFE2 like bZIP transcription factor 2)
- RPS8 (ribosomal protein S8)
- PTMA (prothymosin alpha)
- ASAP1 (ArfGAP with SH3 domain, ankyrin repeat and PH domain 1)
- MT2A (metallothionein 2A)
- LDHA (lactate dehydrogenase A)
- EHBP1 (EH domain binding protein 1)
- ZBTB20 (zinc finger and BTB domain containing 20)
- PHF14 (PHD finger protein 14)
- ATRX (ATRX chromatin remodeler)
- RABGAP1L (RAB GTPase activating protein 1 like)
- CDCP1 (CUB domain containing protein 1)
- DNAJC5 (DnaJ heat shock protein family (Hsp40) member C5)
- PTPN14 (protein tyrosine phosphatase non-receptor type 14)
- EFNA5 (ephrin A5)
- VMP1 (vacuole membrane protein 1)
- DEK (DEK proto-oncogene)
- PDIA4 (protein disulfide isomerase family A member 4)
- VPS13B (vacuolar protein sorting 13 homolog B)
- MCL1 (MCL1 apoptosis regulator, BCL2 family member)
- RPL4 (ribosomal protein L4)
- FBXL17 (F-box and leucine rich repeat protein 17)
- IPO7 (importin 7)
- IGF2BP3 (insulin like growth factor 2 mRNA binding protein 3)
- NPAS2 (neuronal PAS domain protein 2)
- RPS17 (ribosomal protein S17)
- EGFR (epidermal growth factor receptor)
- HSP90B1 (heat shock protein 90 beta family member 1)
- ARB2A (ARB2 cotranscriptional regulator A)
- SPIDR (scaffold protein involved in DNA repair)
- HMGA2 (high mobility group AT-hook 2)
- S100A6 (S100 calcium binding protein A6)
- ANKRD12 (ankyrin repeat domain 12)
- SDK1 (sidekick cell adhesion molecule 1)
- TOP2A (DNA topoisomerase II alpha)
- NAP1L1 (nucleosome assembly protein 1 like 1)
- DSTN (destrin, actin depolymerizing factor)
- EXOC4 (exocyst complex component 4)
- NF1 (neurofibromin 1)
- RPS25 (ribosomal protein S25)
- RPL28 (ribosomal protein L28)
- OSMR (oncostatin M receptor)
- SPDYA (speedy/RINGO cell cycle regulator family member A)
- HNRNPU (heterogeneous nuclear ribonucleoprotein U)
- CDC42BPA (CDC42 binding protein kinase alpha)
- SATB2 (SATB homeobox 2)
- ZFAND3 (zinc finger AN1-type containing 3)
- APLP2 (amyloid beta precursor like protein 2)
- MBD5 (methyl-CpG binding domain protein 5)
- RPL26 (ribosomal protein L26)
- PLEKHG2 (pleckstrin homology and RhoGEF domain containing G2)

Gene set: Cyclosporin A_PANC-1
Cyclosporin A perturbation in PANC-1 cell line (Tahoe Therapeutics)
